Gene set: CPC019 HCC515 6H-BRD-K74486276-10.0
Species: Homo sapiens
Database: Enrichr library LINCS L1000 Chem Pert
Set type: genes differentially expressed after treatment with a drug or compound
Resource: https://clue.io/

Up-regulated or higher (54):
AAK1 ABCG1 ADCK2 ALOX5AP ANXA2P2 APBA1 APOBEC3A ARHGAP33 ARHGAP35 ARHGEF6 ARID4B ARIH1 ARL4C B3GALT4 BICD2 BMP10 C1orf35 CALCRL CD44 CLDN15 CLDN7 COL4A3 CSGALNACT2 CYP1A2 CYP51A1
DHDDS DLEC1 DTX2 EAPP ELN EN1 FOXM1 FUBP1 GP2 HACL2 HLA-DRA HMGA2 HRH3 IGF1R INF2 ITPR1 KAZN MAPKBP1 MSX1 NALF2 NAXD NOS3 PPP2R5D RABEPK RMC1
SYDE1 TAF4 TMEM109 ZNF148

Down-regulated or lower (44):
- ADCY2 (adenylate cyclase 2)
- AFF3 (ALF transcription elongation factor 3)
- AGL (amylo-alpha-1,6-glucosidase and 4-alpha-glucanotransferase)
- APMAP (adipocyte plasma membrane associated protein)
- ARHGAP28 (Rho GTPase activating protein 28)
- ATP2B2 (ATPase plasma membrane Ca2+ transporting 2)
- BBS4 (Bardet-Biedl syndrome 4)
- BCL2L1 (BCL2 like 1)
- BLTP2 (bridge-like lipid transfer protein family member 2)
- BOP1 (BOP1 ribosomal biogenesis factor)
- CASP2 (caspase 2)
- CDC14B (cell division cycle 14B)
- CENPM (centromere protein M)
- CMAS (cytidine monophosphate N-acetylneuraminic acid synthetase)
- CORO1A (coronin 1A)
- DDX23 (DEAD-box helicase 23)
- ENPP1 (ectonucleotide pyrophosphatase/phosphodiesterase 1)
- EPHA3 (EPH receptor A3)
- ETV5 (ETS variant transcription factor 5)
- EXO5 (exonuclease 5)
- FAM163A (family with sequence similarity 163 member A)
- HEBP1 (heme binding protein 1)
- HEG1 (heart development protein with EGF like domains 1)
- HLA-DRA (major histocompatibility complex, class II, DR alpha)
- LPGAT1 (lysophosphatidylglycerol acyltransferase 1)
- LYRM1 (LYR motif containing 1)
- MBNL1 (muscleblind like splicing regulator 1)
- NMT1 (N-myristoyltransferase 1)
- NR3C1 (nuclear receptor subfamily 3 group C member 1)
- OXCT1 (3-oxoacid CoA-transferase 1)
- PLP1 (proteolipid protein 1)
- PLSCR2 (phospholipid scramblase 2)
- PLXNB1 (plexin B1)
- PODXL (podocalyxin like)
- RIMS2 (regulating synaptic membrane exocytosis 2)
- SLC29A1 (solute carrier family 29 member 1 (Augustine blood group))
- SLC30A10 (solute carrier family 30 member 10)
- SLC38A6 (solute carrier family 38 member 6)
- SRPK3 (SRSF protein kinase 3)
- TIMELESS (timeless circadian regulator)
- TMEM230 (transmembrane protein 230)
- UTP25 (UTP25 small subunit processome component)
- VIPAS39 (VPS33B interacting protein, apical-basolateral polarity regulator, spe-39 homolog)
- WWC2 (WW and C2 domain containing 2)
